Organism: Homo sapiens
Source: Enrichr library LINCS L1000 Chem Pert
Set type: genes differentially expressed after treatment with a drug or compound
Resource: https://clue.io/

Up-regulated or higher (102):
- ABCE1 (ATP binding cassette subfamily E member 1)
- ADA (adenosine deaminase)
- AJAP1 (adherens junctions associated protein 1)
- AMN (amnion associated transmembrane protein)
- ANXA2P1 (annexin A2 pseudogene 1)
- ATP2A3 (ATPase sarcoplasmic/endoplasmic reticulum Ca2+ transporting 3)
- BSPRY (B-box and SPRY domain containing)
- BTD (biotinidase)
- CA3 (carbonic anhydrase 3)
- CACYBP (calcyclin binding protein)
- CBLB (Cbl proto-oncogene B)
- CD59 (CD59 molecule (CD59 blood group))
- CD84 (CD84 molecule)
- CD86 (CD86 molecule)
- CD8A (CD8 subunit alpha)
- CEP104 (centrosomal protein 104)
- CHRM3 (cholinergic receptor muscarinic 3)
- CLCN7 (Cl-/H+ antiporter 7)
- CNPPD1 (cyclin Pas1/PHO80 domain containing 1)
- COMMD4 (COMM domain containing 4)
- CRISP3 (cysteine rich secretory protein 3)
- CRK (CRK proto-oncogene, adaptor protein)
- CTNNA1 (catenin alpha 1)
- CUL9 (cullin 9)
- CYP2R1 (cytochrome P450 family 2 subfamily R member 1)
- CYTH2 (cytohesin 2)
- DBI (diazepam binding inhibitor, acyl-CoA binding protein)
- DBR1 (debranching RNA lariats 1)
- DCAF11 (DDB1 and CUL4 associated factor 11)
- DDX4 (DEAD-box helicase 4)
- DDX60 (DExD/H-box helicase 60)
- DHRS7 (dehydrogenase/reductase 7)
- DICER1 (dicer 1, ribonuclease III)
- DLGAP2 (DLG associated protein 2)
- DSG2 (desmoglein 2)
- EIF4E (eukaryotic translation initiation factor 4E)
- EML3 (EMAP like 3)
- ETHE1 (ETHE1 persulfide dioxygenase)
- FSCN1 (fascin actin-bundling protein 1)
- FZR1 (fizzy and cell division cycle 20 related 1)
- GGCX (gamma-glutamyl carboxylase)
- GMFB (glia maturation factor beta)
- GPER1 (G protein-coupled estrogen receptor 1)
- GRIN1 (glutamate ionotropic receptor NMDA type subunit 1)
- HMX1 (H6 family homeobox 1)
- HSPA13 (heat shock protein family A (Hsp70) member 13)
- HSPH1 (heat shock protein family H (Hsp110) member 1)
- IFRD1 (interferon related developmental regulator 1)
- IGHM (immunoglobulin heavy constant mu)
- IL6ST (interleukin 6 cytokine family signal transducer)
- ITCH (itchy E3 ubiquitin protein ligase)
- ITGA4 (integrin subunit alpha 4)
- KARS1 (lysyl-tRNA synthetase 1)
- KCNJ14 (potassium inwardly rectifying channel subfamily J member 14)
- KCNK7 (potassium two pore domain channel subfamily K member 7)
- KDM5B (lysine demethylase 5B)
- KIRREL1 (kirre like nephrin family adhesion molecule 1)
- KLHL20 (kelch like family member 20)
- KRT31 (keratin 31)
- LAMP2 (lysosome associated membrane protein 2)
- LOC100287483
- LOC440434
- LOXL1 (lysyl oxidase like 1)
- LRTM1 (leucine rich repeat transmembrane protein 1)
- MELK (maternal embryonic leucine zipper kinase)
- MOCS2 (molybdenum cofactor synthesis 2)
- MPP3 (MAGUK p55 scaffold protein 3)
- MYO1F (myosin IF)
- NPEPL1 (aminopeptidase like 1)
- P2RY13 (purinergic receptor P2Y13)
- PAPPA2 (pappalysin 2)
- PKLR (pyruvate kinase L/R)
- PODNL1 (podocan like 1)
- PPFIBP2 (PPFIB scaffold protein 2)
- PPIA (peptidylprolyl isomerase A)
- PSMD9 (proteasome 26S subunit, non-ATPase 9)
- REEP4 (receptor accessory protein 4)
- RETSAT (retinol saturase)
- RHOV (ras homolog family member V)
- RPA1 (replication protein A1)
- RPL39L (ribosomal protein L39 like)
- RREB1 (ras responsive element binding protein 1)
- RTN3 (reticulon 3)
- SEC61A2 (SEC61 translocon subunit alpha 2)
- SFN (stratifin)
- SNTB2 (syntrophin beta 2)
- SPACA9 (sperm acrosome associated 9)
- STK39 (serine/threonine kinase 39)
- TALDO1 (transaldolase 1)
- TANC2 (tetratricopeptide repeat, ankyrin repeat and coiled-coil containing 2)
- TAPBPL (TAP binding protein like)
- TCFL5 (transcription factor like 5)
- TCP10L3 (t-complex 10 like 3 (pseudogene))
- TFCP2 (transcription factor CP2)
- TGM2 (transglutaminase 2)
- TRAPPC3 (trafficking protein particle complex subunit 3)
- UGCG (UDP-glucose ceramide glucosyltransferase)
- WNT7A (Wnt family member 7A)
- WSB2 (WD repeat and SOCS box containing 2)
- WWC2 (WW and C2 domain containing 2)
- YIPF1 (Yip1 domain family member 1)
- ZNF821 (zinc finger protein 821)

Down-regulated or lower (124):
FMO2, PRAF2, BBX, DNAL4, NR0B2, HDGFL3, ASRGL1, CPNE6, NR0B1, CHMP6, GRID2, ZNF787, HLA-DRA, CEP135, NPHS1, NUBP2, NPHS2, HLA-DQB1, CADM4, HYOU1, FAM153A, RBM15B, TUBB6, ADH5, FAM149B1,
SNCA, SH3BP5, BHLHE40, EHMT1, CACNB1, FER, ACYP2, GFPT1, AOX1, GNA11, APMAP, RRP8, ATXN7L1, ZNF10, NTRK2, UTP25, ZSCAN12, ERLIN1, QTGAL, ABHD2, NEDD4L, HLA-DMA, NALF2, SDHB, ACTL7A,
ATG3, APOL1, CEBPD, NFIL3, ARMC1, LINC01565, ZNHIT2, CCR9, SLC5A6, CCND1, MRPL24, CCL5, CD47, ALX3, GNAT1, RBM6, APOE, CHRNG, ATP6V1D, BAHCC1, GJB3, BAIAP2, ATP2B1, DNAJC4, AP1S1,
CEP97, ARHGAP25, ZNHIT3, CEACAM5, ATAD2, NALF1, CHIC2, AMDHD2, RUVBL1, DYNC2LI1, HCG4B, ZNF783, HDAC6, ZNHIT6, GAR1, ASAP3, WASHC3, ARFIP2, CA4, CDH17, HIP1R, LEPR, FOXG1, GPAA1, CCL4,
TMEM230, ZPBP, MMP1, TIMM17B, LGI1, CIB2, TRIM13, ASMT, KIAA0753, ZNF79, EIF2B3, GLP2R, NOSIP, ZYX, ARF1, ARHGAP35, CDC14B, ARFGAP1, BHMT, TESK1, KYAT3, STAT5B, NPAS1, CACTIN

Set: CPC017 SKB 24H-geldanamycin-10.0
